# PHKA2

Organism: Homo sapiens
Source: Enrichr library LINCS L1000 CRISPR KO Consensus Sigs
Set type: genes differentially expressed after knockdown, knockout, mutation or overexpression of the named gene
Resource: https://maayanlab.cloud/sigcom-lincs/#/Download

Up-regulated or higher (243):
ABLIM1, ACAT1, ADAM10, ADAMTS1, AGPAT2, AHNAK, AK1, AKAP1, AKAP12, ALDH1A1, ALDH3A2, AMDHD2, ANGPT1, AOPEP, APOBEC3B, AREG, ARPC1B, ASCL1, ATF7IP, ATP1A1, ATP6V1C1, BCL2L13, BCL2L2, BMP2, BTG1,
CA12, CADM1, CALCA, CAPN1, CCN1, CCNB1, CD9, CDH1, CDH6, CENPE, CHD8, CHEK1, CHGB, CHP1, CLDN7, CPB1, CPE, CRABP1, CREM, CRIP1, CRYAB, CTNNAL1, CTPS2, CTSC, CTSV,
CTTN, CYB561, DAZAP1, DERA, DIPK1A, DLAT, DUSP1, DUSP5, EDNRB, EFNA1, EGFR, EGR1, EIF5, EMX2, EPB41L4B, EPCAM, ESRP1, ETNK1, ETS1, EXPH5, EXT1, F2RL1, FAR2, FGB, FGFR2,
FGG, FKBP10, FOS, FOSL2, FRS2, FXR1, GADD45A, GAL, GANAB, GM2A, GNA13, GOLT1B, GOT2, GRAMD4, GRB2, GSN, GYPC, HACD3, HEATR1, HMMR, HPGD, HPSE, HSPA1A, IFIT1, IGF2BP3,
IKBKE, INTS13, IRF8, IRS2, ISG20, ITCH, ITFG1, ITIH5, KANK1, KLF9, KLHL24, KLK10, KLK5, KRAS, KRT18, KRT6B, KYNU, L1CAM, LMAN1, LNPEP, LRRC8D, MAD2L1, MAGEA12, MAGEA3, MAGEA6,
MAPKAP1, MBP, MCL1, MEIS1, MKNK1, MNAT1, MRPL12, MRPS30, MRPS7, MT1E, MT1F, MT1H, MT1X, MT2A, MTUS1, MX2, MYO5A, NAPG, NBN, NDC1, NETO2, NFIL3, NR4A1, NR4A2, NR4A3,
NRCAM, NRIP1, NTS, OLFML2A, OPHN1, PAPSS2, PCLAF, PCP4, PDAP1, PEG10, PELI1, PELO, PERP, PHACTR1, PLAU, PLK2, PLPP2, POLR2E, PON3, PPIF, PRAME, PRKAA1, PRKACB, PRMT1, PSMD12,
PTBP3, PTDSS1, PTGER2, PTK2, PYROXD1, RAB38, RABAC1, RAD23B, RAI14, REEP5, RGS13, RMDN1, RND3, RRM2, RTN2, RXYLT1, S100A14, SAE1, SCNN1A, SDC4, SERPINB2, SERPINB8, SINHCAF, SLC16A6, SLC27A2,
SLC2A3, SLC39A4, SMAD3, SMPDL3A, SORL1, SOSTDC1, SOX4, SPRR1A, SPRR1B, ST14, ST6GALNAC2, STX4, SYNCRIP, TACSTD2, TCTA, TCTN2, TES, TEX10, TFPI2, TIMM13, TJP2, TLE4, TLK2, TMED10, TMEM135,
TMEM248, TMEM259, TNNT1, TRAF3IP2, TRIP13, TSPAN31, TTN, U2SURP, UBE2S, UCHL5, USP18, USP9Y, WFDC1, ZBTB10, ZDHHC24, ZNF331, ZNF706, ZWINT

Down-regulated or lower (241):
ABCC3, ACACA, ACSL5, ACTA2, ADAM8, ADAT1, ADO, AGR2, AKR1C3, ALDH2, ALDH4A1, ALOX5, AMACR, ANGEL2, ANKMY2, ARHGEF2, ATF1, ATP8B1, BAMBI, BHLHE41, BLNK, BMI1, BNIP3L, CADPS2, CALML5,
CASP2, CCDC92, CD2, CD320, CD48, CD52, CD74, CDH11, CDKN1C, CEACAM7, CHI3L1, CIAO3, CKAP4, CLEC4A, CLGN, CLIC2, CLU, COL9A2, COMP, CPA3, CPVL, CRISP3, CRNKL1, CSF2RB, CSGALNACT2,
CST3, CX3CR1, CYBB, CYP1B1, DCXR, DEGS1, DENND1B, DENND2D, DHCR24, DOK5, DPEP1, DPYD, ECI2, EFHD2, EIF1, ENPP2, ERG, ESR1, EYA2, FAM117A, FASN, FBP1, FBXO28, FBXO3, FCER1A,
FCGR3B, FERMT2, FEZ2, FGFR3, FJX1, FTH1, G0S2, GABARAPL2, GATA2, GATA3, GDPD5, GIMAP4, GNLY, GRB10, GUCY1A1, GUK1, HAS2, HBB, HLA-DPA1, HLA-DPB1, HLA-DQB1, HLA-DRA, HLA-DRB1, HSD11B1, IFRD1,
IL2RB, IL2RG, ISLR, ITGAM, ITM2A, JCHAIN, KAZN, KCNN4, KIFAP3, KLRB1, LCN2, LGALS9, LGR5, LIMCH1, LPAR2, LPL, LST1, LTF, LY75, LYZ, MAOB, MBOAT2, MDK, MIA3, MICALL2,
MLLT11, MME, MMP12, MMP7, MMP9, MNDA, MOXD1, MSRA, NCF2, NCK1, NOTCH2NLA, NPTX2, NPY, NRN1, NUDT11, NVL, OLFM4, OSBPL3, PADI2, PAFAH1B1, PCDH9, PDZK1IP1, PER2, PHF11, PIEZO1,
PKIA, PLAAT4, PLPP3, PMEPA1, PODXL, POLE2, PPP1CB, PPP1R3C, PRR16, PRR5L, PSMF1, PTGDS, PTP4A2, PTPRO, RAB11A, RAB22A, RAC1, RAPGEF2, RARRES1, RBM26, RBM8A, RCN1, REG3A, RFNG, RGS4,
RHOB, RNF11, RPA3, RPS6KA2, RTN1, S100A8, S100P, SCG5, SCUBE2, SEH1L, SEMA3C, SERPINA3, SF3A3, SIM2, SKP1, SLC30A1, SLC34A2, SLC44A4, SLF2, SNX3, SOCS2, SOCS5, SPARCL1, SRGN, SRI,
ST6GAL1, STAU1, STEAP1, STEAP3, STXBP2, SUB1, SUCO, TARP, TBC1D9, TIMM22, TIPRL, TMC5, TMEM106C, TMEM50A, TMEM63A, TMX4, TNKS, TPM4, TPSAB1, TPSB2, TRAF5, TRIB2, TRPS1, TSPAN8, TTC38,
TUBB6, TUBG1, TXNDC9, TYROBP, UAP1, UBE2E3, UBE2N, UBR7, UGDH, WFS1, WNT5B, WWC3, WWTR1, ZBTB18, ZEB1, ZFP36L1
